Experiment: NFE2L2 KO MOUSE GSE48879 CREEDSID GENE 2834 DOWN
Species: Mus musculus (genes given as human orthologs)
Database: ChEA3 benchmark signatures
Content: genes that go down after a single transcription factor is knocked out, knocked down or overexpressed (GEO study)

Genes (282):
PSAT1, LRG1, LMF2, NUDT8, MUC20, SCIN, BCAT1, KRT18, LCN2, SBDS, PLET1, SLC38A3, BST1, PSCA, KCNE5, PDP2, TIMP1, COL8A1, NUAK2, TMEM97, PARP3, APOA4, SIM2, SERINC2, SPATA24,
ELF3, POLD4, SLCO4A1, S100A9, CBX8, HP, MAT1A, SLC16A14, APOA1, LMNB1, HIGD1C, PDILT, SCEL, SERPINA10, DEGS2, IFFO2, ARID3A, S100A6, ICAM1, SLITRK6, SPSB4, PCSK9, TUBB6, AMOTL2, PPARGC1B,
MGP, APOC3, SYCN, SOD3, MACROD1, CHST9, TEN1, HAMP, PLAU, RBPMS, FOXQ1, GSTM1, CPE, ORM1, CRYAB, COA7, SLC6A12, LORICRIN, VAMP7, TBX10, DDIT4L, RRAD, CYP7B1, TRIM47, THEM6,
CCN1, SUN2, FKBP5, F2, CYP27B1, MT2A, S100A8, PHLDA1, LGALS3, WIPI1, S100A11, FOXC1, F2RL1, JAG1, MASP2, ITIH4, TMEM45B, CD24, GAMT, MT1A, ID2, LYPD2, ALDH1A1, URAHP, COMMD5,
AQP2, PLA2G7, SMTNL2, ALOX5AP, IRF8, S100A10, ALCAM, HSD17B2, TRAF2, DNAJC17, BOK, BTC, KMT2D, GATA3, TMEM86A, PLEKHO2, PLEKHB1, SSNA1, FST, MRPS6, NCCRP1, CORIN, PRXL2B, CDHR2, BSPRY,
TACSTD2, H1-0, FAM221A, TMEM213, BCAP31, SNAI3, FAM78A, CIRBP, SMIM3, CHMP4B, IER3, MKRN2OS, FXYD4, BCL3, ITIH2, CCL28, GADD45A, CSRP1, SPIRE2, PEBP1, ANXA5, GLUL, TSPO, FGG, DAP,
IHH, WDFY1, CAPG, GUCA2A, NAXD, LRRC75B, LAMB3, CDC42EP2, KRT20, TSPAN8, POLR1G, PCOLCE, CNKSR1, OSR2, FAM167A, CD9, C3, AQP4, IGFBP1, ITIH1, PHF21B, TAGLN2, CDKN2B, DUS4L, GPC1,
PBK, AOC1, FPR2, PDGFA, IFITM1, CCDC120, COX7A1, TNFAIP2, PHLDA2, FA2H, PLA1A, IL34, AHSG, EIF4EBP1, RELL1, HNF1B, ACTN1, ECI1, ARPC1B, CLDN4, KRT7, HOXA5, RASSF7, CLDN3, FGA,
STMN1, TSPAN1, NUAK1, SPRR2G, TMEM216, HSPB1, CLDN19, BEX3, HAVCR1, SLC14A2, IL1B, TPRN, ASB9, RCAN1, IER5L, MPPED1, CD14, PF4, ANGPT2, GCNT3, RAB3D, EGLN3, RIT1, TNFRSF12A, TTR,
HDAC7, PRELID2, MGST1, TGFB1, HMOX1, CIB2, FAM107A, GGCT, PXMP2, MPND, YAP1, STAT3, RRAGA, CPN1, RAB25, APOC1, CTSC, MEOX2, FZD1, RSPH1, IRX1, PLP2, SAA1, CDKN3, GCLC,
VPS37D, GDPD3, NUPR1, ARG2, STKLD1, SLC25A19, TPBG, TESC, SIK1, MUC1, MPV17L, HPD, ORM2, EIF4EBP3, AMBP, SH3BGRL3, C1QC, VTN, ANXA2, SLC23A3, HPX, ITIH3, NDRG2, SPTBN2, FFAR4,
APOH, KRT23, ASPG, NEK5, CYGB, DYNC1H1, ELF5
